Organism: Homo sapiens
Source: Enrichr library LINCS L1000 Chem Pert Consensus Sigs
Set type: genes differentially expressed after treatment with a drug or compound
Resource: https://maayanlab.cloud/sigcom-lincs/#/Download

Up-regulated or higher (246):
ABHD10, ACP5, ACTA1, ACTC1, ADO, AGR2, AGT, ALCAM, ALDH8A1, AMIGO2, ANKRD10, ANO1, APOD, ARHGEF7, ARMCX6, ASPN, ATF5, ATP6V1D, AZGP1, BIN1, BNIP3, CADPS2, CAMKK2, CAPN6, CCNE2,
CDK1, CEP55, CHI3L2, CHMP4A, CKS2, CLDN10, CLDN3, CLDN4, CLDN7, CNN1, COBL, COX17, COX7A1, CRIP1, CRYAB, CRYM, CSRP1, CSRP2, CTSK, CYB5R2, CYBA, CYP1B1, DAAM1, DAPK1, DBF4,
DDAH1, DES, DESI2, DHRS2, DHRS7B, DLGAP5, DLK1, DNAJB1, DNTT, DPYSL2, DYNC2LI1, ECHDC2, EFR3A, EGR2, EIF3B, ELF3, ELF5, ENC1, ENPP4, EPCAM, EPN2, ERI2, ETNK1, F5, FAM111A,
FBP1, FEN1, FILIP1L, G3BP2, GABRP, GALNT3, GINS2, GLB1L2, GNAQ, GPNMB, GREB1, GRIA2, GRSF1, GSPT2, GTPBP8, HLA-DQA1, HMG20B, HMMR, HOXC6, HS3ST1, HSPA1A, HSPB8, ICA1, IL17RB, INHBA,
INTS6, IRF6, ISLR, ITM2A, KCNE4, KCNMB1, KLK11, KLK2, KLK5, KRAS, KRT18, KRT19, KRT23, LCK, LDHB, LGALS1, LGMN, LGR5, LMOD1, LTF, LUM, LYN, MAD2L1, MAGED1, MAGEH1,
MANSC1, MAOB, MAP7, MB, MBP, MICAL2, MIOS, MIPEP, MLPH, MMP1, MMP3, MMP7, MNS1, MRPS16, MSMB, MYBPC1, MYO5C, NAT1, NCALD, NCAPD3, NDRG2, NEFH, NEK2, NKG7, NKX3-1,
NME5, NPTN, NPY1R, NTS, NUSAP1, OFD1, ORC5, P3H2, PAGE4, PALLD, PDLIM3, PDLIM5, PDZK1, PIP, PLA1A, PLAAT3, PLAAT4, PLN, POSTN, PPM1H, PPP1R3C, PRF1, PRKACB, PROM1, PRUNE2,
PYROXD1, QPCT, RAB20, RAD51AP1, RAP2A, RGS2, RLN2, RMI1, RPA3, RRM2, S100P, SCGB1D2, SCRG1, SERPINA1, SERPINA3, SERPINF1, SFRP4, SH3BGRL, SIDT2, SLC19A2, SLC1A1, SMCO4, SMS, SORBS1, SORBS2,
SOX9, SPAG16, SPARCL1, SPON2, SRPK2, ST18, STAT6, STEAP1, STK26, STK38L, STK39, SYNM, TACSTD2, TAGLN, TCN1, TES, TESC, TEX10, TEX30, TFF3, THBS2, THBS4, TIMP1, TJP2, TM9SF3,
TMEM243, TMSB15A, TMT1A, TNFAIP3, TNFAIP6, TNS1, TOP2A, TOX3, TPM2, TRAPPC4, TSPAN13, TSPYL5, TTN, TUT7, VPS13A, WASL, WIPI2, XBP1, XYLT1, ZNF518A, ZWINT

Down-regulated or lower (249):
ABCC3, ABCG1, ABHD4, ACKR3, ACLY, ACSF2, ACTB, ACTN4, ADH1B, ADM, AHNAK2, AKR1B1, AKR1B10, ALDH3B2, ARNT2, ASAP1, ASPH, AUTS2, AZU1, BTG3, CA2, CAD, CALML3, CAPN7, CASP2,
CAST, CBS, CD320, CD36, CD69, CDCA4, CDHR1, CEACAM7, CELSR1, CES2, CFD, CHP2, CHPT1, CHRNA3, CHST15, CITED2, CKAP4, CLC, CLCA1, CLCA4, CLEC2B, CLIC5, CNBP, CNN2, CNN3,
COL18A1, COL5A1, COL7A1, COL8A1, COLEC12, CRABP2, CTNNA1, CTSA, CTSB, CTSG, CTSZ, CXADR, CXCL10, CXCL14, CYB561, DBN1, DCBLD2, DCTN4, DEFB1, DKK3, DLC1, DLD, DUSP1, EDN3, EFEMP1,
EFNA5, EHBP1, EIF1AY, EIF2S3, ELANE, EPHB2, ETS2, EXOC5, F13A1, FABP1, FABP5, FADS3, FBN1, FBN2, FCGBP, FEZ1, FGFR2, FLNA, FNDC3B, FOXD1, FSCN1, G6PD, GABRE, GGH, GLT8D2,
GLTP, GNAS, GPA33, GPATCH8, GSTM3, HLTF, HMOX1, HNRNPH1, HSD11B2, HSPA13, ID1, ID3, IFRD2, IL6ST, IMPDH1, INHBB, ITGA3, ITGA6, ITSN1, JCHAIN, KDM5D, KIT, KPNB1, KRT6A, KRT6B,
KRT81, L1CAM, LAGE3, LAMB1, LAPTM4B, LAPTM5, LARP1, LDOC1, LGALS4, LOX, LOXL2, LPIN1, LRP8, LRRN3, LXN, LYPD1, MAB21L2, MARCKS, MCL1, MCUR1, MDM2, MECOM, MED1, MEIS1, MGAT4B,
MICALL1, MMD, MOXD1, MS4A12, MUC4, MVP, MX2, MXRA5, NDST1, NETO2, NFKB2, NRP1, NXPE4, PABPC4, PBX3, PCGF2, PCK1, PCOLCE, PDCD4, PDZD2, PEG10, PGD, PIP4K2B, PLA2G15, PLPPR4,
PRDX2, PRKAR2B, PTP4A1, PTX3, RAB1A, RAB5C, RALB, RAPGEF2, RBMS1, RGCC, RGS1, RHBDF2, RNASE2, ROBO1, RPL10, RPL36, RTL8C, S100A2, S100A8, S100A9, SCARB2, SCD5, SCG2, SDC1, SDC3,
SEL1L3, SELENOP, SEMA3B, SFRP1, SGCE, SH3BGRL3, SHC1, SLC26A2, SLC2A5, SLIT2, SNAI2, SOCS2, SPINK5, SRGN, SST, STMN2, STOM, TENM3, TFAP2A, TGFB1, TGFBI, TGFBR2, TGIF2, TKT, TM9SF4,
TMEM164, TMEM45A, TNS3, TP53I3, TRAM1, TRIM16, TSKU, TSPAN3, TTPAL, TUBB2B, TWIST1, UBE2E3, UFM1, UTRN, VDR, XPO7, YIPF5, YWHAB, ZFHX4, ZFP36L2, ZG16, ZMYND11, ZMYND8, ZNF512B

Set: SA-440968
